# estradiol homo sapiens gpl96 gse4668 chdir

Organism: Homo sapiens
Source: Enrichr library Drug Perturbations from GEO 2014
Set type: genes differentially expressed after treatment with a drug or compound
Resource: http://www.ncbi.nlm.nih.gov/geo/

Up-regulated or higher (977):
AASDHPPT, ABCC5, ABCG1, ABHD11, ACAA2, ACKR3, ACP1, ACSL3, ACTG1, ACTN4, ADAM9, ADIPOR2, ADSL, AGPAT1, AGPAT2, AHCY, AKAP1, AKAP9, AKR1C1, AKR1C2, AKR1C3, AKTIP, ALDH4A1, ALDH6A1, AMIGO2,
ANAPC13, ANK3, ANKHD1-EIF4EBP3, ANXA2P2, ANXA9, AOPEP, AP1G2, APBB2, APEX1, APLP2, APMAP, APOD, APP, APPBP2, APRT, AQP3, ARF3, ARFGEF1, ARFGEF2, ARFRP1, ARHGEF10L, ARIH1, ARL4A, ARL6IP5, ARMCX6,
ARRB1, ASAH1, ATF4, ATIC, ATMIN, ATP1B1, ATP2A3, ATP5F1C, ATP5F1D, ATP5MC2, ATP5ME, ATP5MG, ATP5MJ, ATP5PB, ATP5PD, ATP5PO, ATP6AP2, ATP6V0D1, ATP6V0E1, ATP6V1A, ATP6V1G1, ATP9A, ATRX, BACE1, BAG1,
BAG3, BAG6, BAK1, BAMBI, BBLN, BCAM, BCAS2, BCAS3, BCL2, BCL2L1, BECN1, BFAR, BIK, BLNK, BPTF, BRD3, BTBD1, BTF3, BTG1, BTG2, C5orf15, C6orf62, CACNB3, CALCOCO1, CALN1,
CAMK2N1, CAMLG, CANX, CAPNS1, CAPRIN1, CARS1, CBX6, CCDC47, CCNB1IP1, CCNG2, CCNI, CCPG1, CD164, CD24, CD47, CD55, CD59, CD9, CDC50A, CDH1, CDK17, CDK19, CDK5RAP3, CDK7, CDKN1A,
CERS2, CHMP1B, CHMP2A, CHMP2B, CHMP3, CHMP4A, CHST15, CHTOP, CIB1, CIRBP, CITED2, CLCN3, CLDN3, CLDN4, CLK4, CLMN, CLN3, CLNS1A, CLSTN1, CLTA, CLTC, CLU, CNNM4, CNPY2, COL18A1,
COL4A5, COMT, COPS2, CORO1B, COX5B, COX6B1, COX7A2, COX7A2L, COX7C, COXFA4, CPT1A, CRABP2, CRBN, CRIP2, CSDE1, CSNK1A1, CSNK2A2, CSNK2B, CSRP1, CST3, CSTA, CTBP2, CTDSP1, CTDSP2, CTNNA1,
CTNND2, CTSA, CTSH, CTSL, CTTN, CUTA, CUX1, CYB5R1, CYBA, CYFIP1, CYP1A1, DAG1, DALRD3, DAZAP2, DCP2, DCPH1, DCTD, DCTN3, DCTN4, DDAH2, DDIT4, DDRGK1, DDX3X, DDX42, DHCR24,
DHPS, DHX40, DIP2C, DIPK1A, DKK1, DLD, DMXL1, DNAJC1, DNAJC12, DNPEP, DPH5, DPP8, DRAM1, DSCAM, DSTN, DTX2P1-UPK3BP1-PMS2P11, DUSP3, DYNC1I2, E030019B06RIK, ECH1, EEF1A1, EEF1A2, EEF1B2, EEF1D, EEF2,
EFCAB14, EFEMP1, EFNA1, EFNB2, EFR3A, EIF2B3, EIF3A, EIF3C, EIF3CL, EIF3D, EIF3E, EIF3F, EIF3G, EIF3H, EIF3K, EIF3L, EIF3M, EIF4A2, EIF4B, ELF3, ELOB, ENO1, ENOSF1, EOLA1, EOLA2,
EPCAM, EPHA4, EPOR, EPS8, ERBB2, ERBB3, ERGIC3, ERMP1, ERP29, ESR1, ESRP2, ETHE1, EVL, EXD2, EZR, FAM120A, FAM162A, FAM168B, FAM174B, FAM234B, FAM32A, FAM53B, FAR2, FAU, FBP1,
FDX1, FEZ2, FIS1, FKBP15, FLJ22536, FMR1, FNBP4, FOXA1, FOXO3, FTH1, FUS, FXR1, FXYD3, GAA, GABARAP, GABARAPL2, GABPB1-IT1, GATA2, GATA3, GATAD1, GDI2, GET3, GFRA1, GGA1, GHITM,
GIGYF2, GIPC1, GLB1, GM11818, GMFB, GNAQ, GNB1, GNS, GOLGA8A, GOLGB1, GOLPH3, GOLPH3L, GPD1L, GPER1, GPRC5A, GRHL2, GRHPR, GRN, GSTK1, GSTM3, GSTZ1, GTF2H1, GTF2IRD1, GUSB, GYG1,
H1-2, H2AC19, H2AC25, H2BC12, H2BC12L, H2BC21, H2BC5, H2BC7, H2BC8, H3-3B, H3C10, H3P6, H4C4, H4C8, HACD3, HACL2, HBP1, HCFC1R1, HCG_1749005, HCG_1776980, HCG_39912, HDGFL3, HEBP1, HERPUD1, HES1,
HIGD2A, HILPDA, HLA-DQB1, HLA-DRB1, HLA-DRB5, HLA-E, HLTF, HMGB1, HMGN4, HNRNPA0, HNRNPA1, HNRNPA1P10, HNRNPD, HNRNPDL, HNRNPK, HSP90AB1, HSPA1A, HSPA8, HUWE1, ICA1, ID2, IDH3B, IDH3G, IER2, IFI30,
IFT122, IFT25, IGBP1, IGFBP5, IGSF3, IK, IMPDH2, INO80B, IPO9, IRX5, ITM2B, IVNS1ABP, JAK1, JUNB, JUP, KAT6B, KCNJ8, KCTD3, KDELR3, KDM5B, KHDRBS1, KLHDC2, KMT5B, KPNB1, KRCC1,
KRT18, LAMA5, LAMB2, LAMP1, LARP1, LCMT1, LDOC1, LEPROT, LETMD1, LGALS3, LGTN, LIMA1, LLGL2, LMBRD1, LOC100093631, LOC388344, LOC399491, LOC728026, LOC729580, LOC730004, LRBA, LRP10, LRPPRC, LRRC1, LRRFIP1,
LTA4H, LTBP3, LUC7L3, LXN, LYPD1, MACROD1, MAFB, MAGED2, MAN1A2, MAP1LC3B, MAPK3, MARCHF6, MARCKSL1, MATR3, MAZ, MB, MBD2, MCCC1, MCCC2, MCL1, MEAF6, METTL9, MFSD1, MGRN1, MICU2,
MID2, MINDY1, MINDY3, MIOS, MISP, MKNK2, MKRN1, MLPH, MMADHC, MOAP1, MON2, MPG, MRFAP1L1, MRPS33, MTCH1, MTDH, MTUS1, MXD4, MXI1, MYC, MYD88, MYG1, MYH14, MYLIP, MYO1B,
MYO5C, MYO6, MYOF, MZF1, N4BP1, N4BP3, NACA, NAGK, NARS1, NAT1, NAXD, NBEA, NBPF10, NBR1, NCALD, NCOA2, NCOA3, NCOA4, NDRG3, NDUFA1, NDUFA10, NDUFB1, NDUFB11, NDUFB5, NDUFV2,
NEBL, NEDD9, NEU1, NFIB, NFKBIA, NINJ1, NIPSNAP1, NME3, NNT, NONO, NOP53, NOSIP, NPDC1, NPM1, NQO1, NR2F2, NRCAM, NSA2, NSUN5P1, NSUN5P2, NUDT4, NVL, OBSL1, OGFR, OGT,
OLA1, OR7E14P, OR7E38P, ORAI3, OS9, OSBPL2, OSER1, OSR2, OSTM1, OTUB1, OXA1L, P4HTM, PABPC1, PABPC3, PABPC4, PAK2, PANK3, PAPOLA, PAPSS1, PAPSS2, PARP6, PAWR, PBK, PCMTD2, PCSK6,
PDCD6IP, PDIA3, PDLIM1, PEX16, PEX2, PFDN5, PFKM, PGLS, PHC2, PHTF2, PI4KAP1, PI4KB, PIEZO1, PIGP, PIK3R1, PIK3R3, PILRB, PINK1, PLAAT3, PLCB1, PLEC, PLEKHF1, PLEKHF2, PLK2, PLPPR2,
PLSCR3, PLXND1, PMPCB, PNN, PNPLA2, PNRC1, PNRC2, POLD4, POLR1D, POLR2J, POLR2J2, PPA1, PPIC, PPL, PPM1D, PPP1R11, PPP1R3C, PPP3CA, PPP6C, PPT1, PQBP1, PRDX2, PRKAG1, PRKCD, PRKCZ,
PRMT5, PRR15L, PRR5, PRR5-ARHGAP8, PRSS8, PSAP, PSCA, PSMA5, PSMA6, PSMB4, PSMD4, PSMD6, PSMD7, PSME1, PSMG2, PTEN, PTMA, PTP4A2, PTPRF, PTPRK, PTTG1IP, PUM1, PXK, QARS, R3HDM2,
R3HDM4, RAB11A, RAB13, RAB15, RAB1B, RAB20, RAB25, RAB26, RAB4A, RAB6A, RAB6C, RABGAP1, RACK1, RALGDS, RANBP9, RAP1GAP, RASA1, RASSF3, RB1CC1, RBL2, RBM14, RBM39, RBM44, RBM5, RBM8A,
RBMX, RBPMS, RDX, REEP5, RETREG1, RETREG2, RETREG3, RFX5, RGL2, RHBDF1, RHOB, RHOBTB3, RHOC, RHOQ, RIPOR1, RMND1, RMND5B, RND3, RNF11, RNF113A, RNF130, RNF167, RNF187, RNF43, ROGDI,
RP11-298P3.3, RPF1, RPL10, RPL10A, RPL12, RPL13, RPL13A, RPL14, RPL14P1, RPL15, RPL17, RPL18, RPL18AP3, RPL19, RPL22, RPL23, RPL23A, RPL26, RPL27A, RPL28, RPL29, RPL3, RPL31, RPL32, RPL34,
RPL35, RPL35A, RPL36, RPL36A, RPL36AL, RPL36AP52, RPL37, RPL37A, RPL39, RPL4, RPL41, RPL5, RPL6, RPL7, RPL7AP12, RPL8, RPLP0, RPLP1, RPLP2, RPRM, RPS10P2, RPS11, RPS12, RPS13, RPS14P3,
RPS15A, RPS16, RPS17, RPS18, RPS19, RPS2, RPS20, RPS21, RPS23, RPS27, RPS27L, RPS28, RPS29, RPS4X, RPS5, RPS6, RPS7, RPS9, RPSA, RSL1D1, RSL24D1, RTCB, RTL8C, RUSF1, RXRA,
RXYLT1, S100A13, SARAF, SARS1, SAT1, SC5D, SCAF11, SCAMP1, SCAND1, SCCPDH, SCNN1A, SCUBE2, SDC4, SDHC, SDR39U1, SEC11A, SEL1L, SELENBP1, SELENOF, SEMA3F, SEMA4C, SENP6, SEPTIN2, SERBP1, SERF2,
SERINC1, SERINC3, SERPINB1, SERTAD4, SET, SETDB1, SF3B1, SGCG, SGSM2, SH3BGRL, SH3GLB2, SH3YL1, SIGIRR, SIL1, SKP1, SLC11A2, SLC12A9, SLC24A3, SLC25A38, SLC25A6, SLC27A6, SLC29A2, SLC35A1, SLC35E2A, SLC36A2,
SLC38A1, SLC38A2, SLC39A6, SLC44A5, SLC6A14, SLC75A1, SLC9A1, SMAD3, SMAP1, SMARCE1, SMYD2, SMYD3, SNHG32, SNORA14B, SNX3, SNX5, SOCS2, SOS1, SPATA20, SPDEF, SPOP, SQSTM1, SRI, SRP14, SRSF5,
SSR2, SSR4, ST13, STAG2, STAP2, STAT3, STAU1, STC1, STC2, STOM, SUB1, SUCLG2, SUN1, SUPT4H1, SURF1, SYF2, SYNGR3, SYT1, SYTL2, TACC1, TACSTD2, TADA3, TAF1D, TAF7, TANK,
TAOK3, TAX1BP1, TBC1D5, TBC1D9, TBC1D9B, TBCA, TBX2, TCEAL1, TCEAL4, TCF25, TESK2, TFAP2A, TFPI, THG1L, THTPA, TIA1, TJP2, TKT, TM2D3, TM7SF2, TMBIM4, TMEM222, TMEM43, TMEM59, TMEM60,
TMEM9B, TNFSF10, TOB1, TOM1L1, TOMM20, TOMM70, TOP1, TOP2B, TOX4, TPD52, TPM4, TPP1, TPR, TPT1, TRAFD1, TRAPPC6A, TRIM24, TRIM33, TRIM37, TRPS1, TSC2, TSC22D1, TSC22D3, TSG101, TSPAN1,
TSPAN13, TSPAN31, TSPYL2, TTC3, TUFM, TUFT1, TUG1, TXNL1, UBA52, UBB, UBC, UBE2G1, UBE2H, UBE4A, UBP1, UBR5, UCKL1, UCP2, UFC1, UGCG, UGT1A1, UGT1A3, UGT1A6, UQCRB, UQCRC2,
UQCRH, URM1, USP22, USP3, USP34, USP9X, UTP14A, VAMP3, VAMP8, VAPA, VDAC2, VPS26A, VPS28, VPS41, VPS51, VTI1B, WASHC2A, WDR55, WDR59, WDR6, WDR83OS, WSB1, WWC1, WWOX, WWP1,
XPC, XPO1, YIPF3, YPEL5, YTHDC1, YWHAB, ZC3H11A, ZDHHC4, ZDHHC7, ZFAND1, ZFP36L1, ZHX2, ZKSCAN1, ZMIZ2, ZMYM2, ZMYND11, ZMYND8, ZNF146, ZNF207, ZNF217, ZNF24, ZNF277, ZNF444, ZNF467, ZNF638,
ZNF692, ZNF91

Study: GSE4668
